Organism: Homo sapiens
Source: Harmonizome dataset LINCS L1000 CMAP Chemical Perturbation Consensus Signatures
Set type: small molecule perturbation
Association: gene-small molecule associations by differential expression of gene following small molecule perturbation
Measurement: gene expression by L1000 assay

Increased expression (11):
FGF4, PLSCR1, SEMA3C, SUV39H1, PTGER3, OR12D3, PPP3CB, STARD7, PRKCQ, IFNA21, DUSP2

Decreased expression (16):
CRK, DNAJC1, NFKBIB, RBM34, GOLT1B, MAP7, DEGS1, VSIG4, NAE1, IRGC, GGPS1, ECH1, OAZ3, MS4A4A, TDRD7, TBP

Gene list: ethosuximide
A dicarboximide that is pyrrolidine-2,5-dione in which the hydrogens at position 3 are substituted by one methyl and one ethyl group. An antiepileptic, it is used in the treatment of absence seizures and may be used for myoclonic seizures, but is ineffective against tonic-clonic seizures. (Chemical Entities of Biological Interest Ontology, CHEBI_4887)
